# Methyl aminolevulinate (hydrochloride)_A498

Organism: Homo sapiens
Source: Harmonizome dataset Tahoe Therapeutics Tahoe 100M Perturbation Atlas
Set type: drug perturbation
Association: gene-drug perturbation associations by differential expression of gene following drug perturbation
Measurement: gene expression by RNA-seq

Methyl aminolevulinate (hydrochloride) perturbation in A498 cell line (Tahoe Therapeutics)

Increased expression (100):
- MYH9 (myosin heavy chain 9)
- CSF1 (colony stimulating factor 1)
- APP (amyloid beta precursor protein)
- YWHAQ (tyrosine 3-monooxygenase/tryptophan 5-monooxygenase activation protein theta)
- CD44 (CD44 molecule (IN blood group))
- PDLIM5 (PDZ and LIM domain 5)
- CXCL8 (C-X-C motif chemokine ligand 8)
- SMAD3 (SMAD family member 3)
- SPTBN1 (spectrin beta, non-erythrocytic 1)
- ABTB2 (ankyrin repeat and BTB domain containing 2)
- ITGB1 (integrin subunit beta 1)
- DDIT4 (DNA damage inducible transcript 4)
- G0S2 (G0/G1 switch 2)
- VEGFA (vascular endothelial growth factor A)
- SERPINE1 (serpin family E member 1)
- HNRNPA2B1 (heterogeneous nuclear ribonucleoprotein A2/B1)
- PALM2AKAP2 (PALM2 and AKAP2 fusion)
- HSP90AB1 (heat shock protein 90 alpha family class B member 1)
- VCL (vinculin)
- ANXA5 (annexin A5)
- RHEB (Ras homolog, mTORC1 binding)
- YWHAG (tyrosine 3-monooxygenase/tryptophan 5-monooxygenase activation protein gamma)
- NRP2 (neuropilin 2)
- FTH1 (ferritin heavy chain 1)
- DENND2B (DENN domain containing 2B)
- IGFN1 (immunoglobulin like and fibronectin type III domain containing 1)
- BHLHE40 (basic helix-loop-helix family member e40)
- CRY1 (cryptochrome circadian regulator 1)
- FXR1 (FMR1 autosomal homolog 1)
- HIVEP2 (HIVEP zinc finger 2)
- ZFAND3 (zinc finger AN1-type containing 3)
- MSN (moesin)
- DYRK1A (dual specificity tyrosine phosphorylation regulated kinase 1A)
- PTK2 (protein tyrosine kinase 2)
- ANKRD33B (ankyrin repeat domain 33B)
- JAK1 (Janus kinase 1)
- EEF2 (eukaryotic translation elongation factor 2)
- ICAM1 (intercellular adhesion molecule 1)
- NRIP1 (nuclear receptor interacting protein 1)
- CXCL2 (C-X-C motif chemokine ligand 2)
- HNRNPU (heterogeneous nuclear ribonucleoprotein U)
- TBL1XR1 (TBL1X/Y related 1)
- HSP90AA1 (heat shock protein 90 alpha family class A member 1)
- LOXL2 (lysyl oxidase like 2)
- TPM3 (tropomyosin 3)
- EPB41L2 (erythrocyte membrane protein band 4.1 like 2)
- DENND4A (DENN domain containing 4A)
- FMNL2 (formin like 2)
- NPM1 (nucleophosmin 1)
- MBNL1 (muscleblind like splicing regulator 1)
- MRTFA (myocardin related transcription factor A)
- MARCHF6 (membrane associated ring-CH-type finger 6)
- AKAP13 (A-kinase anchoring protein 13)
- MATR3 (matrin 3)
- TFG (trafficking from ER to golgi regulator)
- TNIP1 (TNFAIP3 interacting protein 1)
- ITGAV (integrin subunit alpha V)
- SAMD4A (sterile alpha motif domain containing 4A)
- USP12 (ubiquitin specific peptidase 12)
- GPRC5A (G protein-coupled receptor class C group 5 member A)
- WDR43 (WD repeat domain 43)
- PTPRJ (protein tyrosine phosphatase receptor type J)
- ZMIZ1 (zinc finger MIZ-type containing 1)
- HNRNPC (heterogeneous nuclear ribonucleoprotein C)
- SMG7 (SMG7 nonsense mediated mRNA decay factor)
- ELF3 (E74 like ETS transcription factor 3)
- LRRFIP2 (LRR binding FLII interacting protein 2)
- RTN4 (reticulon 4)
- PPP1R15A (protein phosphatase 1 regulatory subunit 15A)
- NAV2 (neuron navigator 2)
- FNDC3B (fibronectin type III domain containing 3B)
- GNA13 (G protein subunit alpha 13)
- ARRDC3 (arrestin domain containing 3)
- EEF1A1 (eukaryotic translation elongation factor 1 alpha 1)
- ACSL3 (acyl-CoA synthetase long chain family member 3)
- OSBPL3 (oxysterol binding protein like 3)
- SHB (SH2 domain containing adaptor protein B)
- RPL3 (ribosomal protein L3)
- HNRNPA1 (heterogeneous nuclear ribonucleoprotein A1)
- LUC7L2 (LUC7 like 2, pre-mRNA splicing factor)
- HNRNPM (heterogeneous nuclear ribonucleoprotein M)
- ENAH (ENAH actin regulator)
- DHX9 (DExH-box helicase 9)
- IMMP2L (inner mitochondrial membrane peptidase subunit 2)
- DCBLD2 (discoidin, CUB and LCCL domain containing 2)
- LAMC1 (laminin subunit gamma 1)
- CORO1C (coronin 1C)
- OLA1 (Obg like ATPase 1)
- CXCL3 (C-X-C motif chemokine ligand 3)
- COPA (coat protein complex I subunit alpha)
- CD70 (CD70 molecule)
- NFKBIA (NFKB inhibitor alpha)
- ERBIN (erbb2 interacting protein)
- MKLN1 (muskelin 1)
- OSBPL9 (oxysterol binding protein like 9)
- MACF1 (microtubule actin crosslinking factor 1)
- VCAN (versican)
- NAP1L1 (nucleosome assembly protein 1 like 1)
- RAD23B (RAD23 nucleotide excision repair protein B)
- CRIM1 (cysteine rich transmembrane BMP regulator 1)

Decreased expression (100):
VIM, FTL, TMSB10, FRMD4A, HSPA5, ZCCHC7, GAPDH, HSP90B1, NDRG1, AKR1B1, IGFBP3, MTDH, HLA-B, CP, MDM2, RPL35A, PLIN2, ABCA1, RPS6, RPS8, CTSD, PRRC2C, TXNRD1, AKAP9, TPT1,
SOD2, RPL34, GCC2, S100A6, TAX1BP1, AGAP1, PFN1, ANKIB1, SCD, HM13, RPS24, MYADM, SCFD2, CMIP, GARS1, HLA-A, SDCBP, MRPS6, LITAF, RRBP1, RPL31, TTC3, EIF1, RPL23, UBC,
SPDYA, RPL12, RPLP1, MARCKS, KPNB1, TFPI2, GNAS, MAP1B, HLA-E, RPL19, BIRC6, CA12, MINDY2, SLC31A1, SEC31A, RPL9, ANXA4, RPS19, RABGEF1, PPIG, UBE2D2, ACTG1, ADAM10, EIF5B, MT2A,
TKT, ARL4C, GDF15, RPS5, SRSF11, IFIH1, TPM4, LMAN1, DLG1, GOLGA4, CD63, IARS1, PTMA, RPS13, CUX1, PTGR1, VDAC1, HMGA1, GOLGB1, CAVIN1, RPS6KC1, BLZF1, ZMYND8, NFX1, RND3
